Gene set: LJP006 HEPG2 24H-GSK-2126458-10
Species: Homo sapiens
Database: Enrichr library LINCS L1000 Chem Pert
Set type: genes differentially expressed after treatment with a drug or compound
Resource: https://clue.io/

Up-regulated or higher (130):
ABCA1, ABCC3, ABCG1, ACOX2, AHSG, AKR1C1, AKR1C2, AKR1C3, AMACR, AMBP, ANKRD28, ANKRD36B, APOA2, APOC3, APOM, BDH1, C5, CA1, CCL8, CCNB1IP1, CD55, CDA, CDKN1C, CEACAM6, CEBPB,
CES1, CFB, CHI3L1, CP, CPT1A, CTSA, CYTH1, DDIT3, DSP, DST, EIF4B, ENOSF1, EPAS1, EPS8L2, ERBB3, F12, FABP1, FBXO7, FGA, FGB, FGG, FGL1, FOXO4, GAB2, GABARAPL1,
GDPD5, GLS, GOLGA8A, GOLGA8H, GPC3, GPX3, GSN, HAL, HP, HSD17B11, IDS, IGFBP1, ITGAM, ITPRID2, KLHL24, LETMD1, LRP5, MAF, MAP7, MED13L, MEF2A, MEF2C, MTSS1, MVP, MXI1,
N4BP2L1, NACC2, NDRG1, NEAT1, NPC1, NPDC1, NPIPA1, NR4A2, NUPR1, OGT, ORM1, PABPC4, PAH, PAK6, PAWR, PKD1P1, PLCB1, PPARGC1A, PRKCZ, PYGL, RAB40B, RAB4A, RBKS, RBP4, RETREG2,
RIOK3, RRAGD, SELENOP, SERPINI1, SLC67A1, SMAD3, SNHG32, SNX1, SPATA20, SPTBN1, SQSTM1, ST6GAL1, STX1A, SULT1A1, SULT1A2, SYNGR3, SYNJ2, TAF1D, TF, THSD7A, TM4SF1, TNS1, TOMM20, TOX3, TPD52,
TPP1, TRPS1, TSKU, VAT1, ZMIZ1

Down-regulated or lower (145):
YKT6 HOXB2 PLK1 SFRP1 TACSTD2 BRCA1 ZWINT SRGN TOP2A KIF20A CETN2 NCAPG LHFPL6 DCN SHCBP1 C7 IER3 CKS2 CDKN3 DCTN3 COL1A1 AURKA BIRC5 TPX2 SMC2
CDC6 FEN1 SMC4 KRT13 KIF18B STK17A MCM10 PHLDA2 KPNA2 PXMP2 PDIA4 HMGB2 SEPHS1 EZH2 NUP85 KIF11 LMNB1 TFDP1 CCNB2 NPY1R ASF1B PSMA2 KRT19 PTTG1 UBE2S
COL6A2 P3H2 NCAPG2 RRM2 CENPF H2AX NDC80 NUSAP1 NETO2 PEA15 NUCB2 RNASEH2A MFAP4 VRK1 DTL CD44 MYCBP CDK2 IGL HSPA14 CEP55 ANXA3 THBS1 H1-2 ECT2
DHRS2 TMEM47 CENPU WNT5A F3 TMPO RRM1 NEK2 TK1 CCNB1 RACGAP1 MKI67 PCLAF TRIP13 MAD2L1 ATAD2 NCAPH TACC3 SPC25 TIGAR HMMR CSTA JPT1 LRRC17 FAM111A
COL1A2 TMSB15A BUB1 CDC25A GJA1 SPARC CADM1 CCNA2 CDK1 CDCA4 GINS1 MELK JCHAIN ANXA1 SKP2 DLGAP5 PNP FOXM1 HAT1 GABPB1 CENPA MME STMN1 DPT MCAM
ADD3 IGHD GTSE1 CDC20 PHLDA1 RFC3 CDCA3 H2AZ2 CTBP2 GLIPR1 PBK GINS2 KIF23 DBF4 CDCA8 DSCC1 PHTF2 CXCL8 MYBL2 KIF4A
